Gene set: Calyculin
Species: Homo sapiens
Database: Enrichr library LINCS L1000 Chem Pert Consensus Sigs
Set type: genes differentially expressed after treatment with a drug or compound
Resource: https://maayanlab.cloud/sigcom-lincs/#/Download

Up-regulated or higher (245):
ADGRA3, ADGRF5, ADH1B, ADIRF, AKT3, AMIGO2, AMOTL2, ANO1, ANP32B, AREG, ARGLU1, ARHGEF7, ARL4A, ASPN, ASS1, BGN, BHLHE41, BTAF1, C2CD5, C5AR1, CCL4, CCNL1, CD200, CD36, CD93,
CDK5RAP3, CEBPB, CELF2, CES1, CHD7, CLC, CLK4, COL10A1, COL18A1, COMP, CP, CREB3L2, CRISP3, CXCL1, CXCL8, CYP1B1, CYP2C8, CYP4F3, DDAH1, DDX42, DKK1, DNAJB4, DNAJC2, DST, DUSP5,
DUSP6, EFHD1, EGR1, EGR3, ENGASE, EPCAM, EPYC, EREG, ESF1, ESR1, EXOSC8, FNBP1, FNBP4, FOS, FOSB, FOXJ3, FOXO1, FUS, GAB2, GADD45B, GAS6, GATAD2A, GC, GNAS, GOLGA8A,
GOLGA8H, GSE1, HAUS3, HEY1, HIP1, HMGB1, HMGCS1, HNRNPA1, HNRNPH3, HSPA6, HSPH1, ID4, IER3, IER5, IFI44L, IGF1, INAVA, INHBA, INTS6, INTS8, IRS1, IRS2, ISLR, JMJD1C, JMJD6,
JUN, JUND, KHSRP, KIF14, KMO, KRT7, LAMA5, LAMP1, LAPTM4B, LGR5, LIPG, LMNA, LONP2, LOXL2, LSM5, LTBP3, MCM7, MCOLN1, MDC1, MET, MFAP3L, MFAP5, MGLL, MICAL2, MMP7,
MPDZ, MPO, MRPS31, MTERF3, MTIF2, MTR, MUC16, MYB, N4BP2L2, NAA16, NASP, NEDD4, NEK3, NETO2, NID1, NPIPA1, NR2F1, NR4A2, NUP58, NXF1, PABPC4, PAN2, PARP2, PARP6, PCDH17,
PCDH9, PDGFRB, PDLIM5, PER2, PFKFB3, PILRB, PLK2, PLXNB1, PMP22, PNISR, PNN, PODXL, POGLUT2, POLG2, PPWD1, PROM1, PRPF3, PTBP2, PUM3, PWWP3A, RABEP2, RASA1, RASA4, RBM26, RBM6,
RBMS1, RGS1, RGS16, RGS2, RPL10, RSRC2, RUNX3, SALL1, SAMSN1, SCGB2A2, SEMA4C, SERPING1, SETD6, SH3BP4, SKP2, SLC12A2, SLC20A1, SLC25A15, SLC35D1, SLCO1B3, SLTM, SMC1A, SMTN, SNAI2, SNRNP70,
SOX11, SOX9, SPEN, SPON1, SRRM2, SRRT, SRSF11, SRSF5, SS18L1, ST6GAL1, STAB1, SUPT20H, TAF1D, TCERG1, TGFB1I1, TGOLN2, THBS1, THUMPD2, TIMCC, TMPRSS3, TNC, TNFAIP3, TNPO1, TNS3, TPPP3,
TRAF5, TSC22D2, TUBGCP3, TUG1, U2SURP, UGT2B4, UPF3A, USP47, USP7, UTP14A, VCAM1, VTCN1, VWF, WT1, ZBTB18, ZCCHC8, ZFP36, ZFP36L1, ZNF638, ZW10

Down-regulated or lower (244):
HOXC6, SLC44A4, DSG3, SMS, GLTP, CKB, WDR7, GCHFR, ANG, PFDN5, PLA2G2A, PIN1, MAT2B, TMBIM1, EXOSC4, RAP1GDS1, MZT2A, ATP6V0E2, ACAT2, ARPC5, PLPP3, TCTA, LYRM4, CDK5, ADH5,
RETREG1, CLIC1, TMEM106C, BPHL, TSPAN1, TRAPPC2L, UGP2, ATP6V1D, G3BP1, HPGD, NDRG1, SIVA1, CREB3, SDC2, PLEKHJ1, ORMDL2, AK2, BCL11A, UBL5, CDK2AP2, ATP6V0E1, S100A7, CCNG2, GLRX3, CKS2,
SERPINI1, MME, TMPRSS2, FAM162A, BANK1, HDDC2, ALDH3A2, NHERF1, HOPX, ADA, B4GAT1, NEDD8, FOXG1, SAR1B, GSTM3, HOXB13, MRPL34, POP4, FKBP1B, TBC1D9, RHCG, CXCL14, RFC2, ATP6V1F, SERP1,
LGALS2, PRKCD, RPA3, ARL1, TMED3, MSRB2, MRPS7, MAOA, PITX1, SLC17A5, DUOX2, SULT1C2, ADD3, ACOT8, SERPINB6, PPP1CA, TMT1A, KLK3, MEA1, CRLF1, CNOT8, FLNB, KLK2, CSTA, DCTN3,
AK4, IGBP1, GAMT, RPS6KA1, LRRN3, RPS4Y1, CCDC86, KRT13, NRGN, TNFSF10, EAPP, GPD1L, SPAG4, ANXA11, SLC4A4, PGK1, IVL, EAF2, MYBPC1, MAGED2, NPY, CD58, LYZ, IMPA2, ITM2C,
PCP4, ARF3, CALML3, UNC13B, TPD52L1, LMO3, SERPINA3, PSMA6, KRT5, MYL6B, SGCB, PDCD10, GLRX, ITPR1, CCND2, E2F2, SPRR1B, JPT1, NUPR1, KRT15, NKX3-1, COX7A2L, VAMP8, OAZ1, CARHSP1,
SELENOP, SPRR1A, GPNMB, CAMK1, ECI2, CD59, DAZAP2, CD164, ATP5F1C, DCXR, COPE, TBX3, COA3, RPRD1A, HAGH, MDH1, LUM, NDN, PRPH, NELL2, CYB5A, GPC3, PRDX2, CCNG1, CNPY3,
CST3, COMMD10, SERPINB3, CD99, RAB4A, PSME1, CGRRF1, DBI, PTTG1, MT3, IDH1, SNRNP25, GMDS, SLC1A1, IL1RN, SPRR3, TIMM8B, CLTB, SPINK5, FXYD3, GJA1, COMMD8, CPB1, TGFBR3, CAPG,
LPAR1, ISG20, BCAT1, CHMP5, IL32, CXCL13, KRT6A, SPRR2B, TOP2A, WIF1, TMEM45A, IGFBP6, GDI2, GOLT1B, MSMB, STEAP1, GDE1, TWF2, SNRPB, KHDRBS3, FABP5, EIF3I, FLOT1, BAD, TMPRSS11D,
SNX17, KRT16, ARG2, ARHGEF3, TSPAN13, PPP3CA, SLC26A2, ACSF2, TSPAN6, TMEM14A, EIF1AY, CA12, CLCA4, PSMD10, SELENOT, VAT1, ABHD14A, TPGS2, LIMA1
